LJP007 A375 24H-OTSSP167-0.37
Homo sapiens, Enrichr library LINCS L1000 Chem Pert

Set type: genes differentially expressed after treatment with a drug or compound
Resource: https://clue.io/

Up-regulated or higher (167):
COL1A1, ZSCAN18, DNPH1, NBPF10, GPM6A, PPP2R5E, MAGEB2, TCF4, ELN, BEX1, TBC1D9B, MEIS1, PCSK5, SERPINB1, TPBG, GLUL, NTS, TMSB15A, TMEM158, HOMER3, CCND2, UBE2G2, CITED2, SLC2A3, MDM2,
MN1, BMP2, AAMDC, ADCY1, CCN1, RRP12, CTSD, ASMTL, ID4, MAOA, TSPAN7, C1orf54, FOSB, CHAC1, XAF1, SORD, RTN1, IGKV4-1, CLU, HCAR3, DACH1, CPVL, XYLT1, CYRIA, SCG2,
GOLGA8A, PTPRD, ATP2B1, NR4A2, GPR183, ITM2A, FGL2, ORAI2, SERPING1, PCOLCE2, TRBC1, IKZF1, SPON1, RPS5, PLVAP, RGS5, NR4A1, LPAR2, IDO1, LTBP1, G0S2, BBLN, LOX, EDNRA, SH2D1A,
RHOBTB3, PRKCB, ETS2, NGRN, BAG2, SALL1, NID2, COL21A1, PHKA1, GALNT12, LRRC17, ALDH5A1, RASGRP1, AP2M1, RBP1, KRT19, PFKL, UBE2E3, NCAM1, NR1H2, NOTCH3, RAB3B, DEFA4, CPE, SHOX2,
SHC1, PTN, FRS2, RGS4, STC1, PLK2, CFD, EGR1, NAP1L3, MAPKAPK3, CDC42, ITGA8, FOLR1, ZNF331, ATXN7L3B, EPCAM, CRISP3, PDLIM5, FOXN3, ODZ3, IGFBP5, TTC3, CSPG5, KCNJ2, TRIB2,
MXRA5, DDAH1, GREM1, CTSG, ADIPOQ, GPRASP1, GHR, MDFIC, CLEC11A, TRIL, ELOVL5, REG1A, GUSBP3, EZR, FZD1, CDH2, ZEB2, PAMR1, LHFPL6, ADD3, CDHR1, FBLN1, PID1, FGFR3, CCL8,
INHBA, HIP1, ADGRF5, MSRA, WLS, SELENOP, PLPPR4, SULF1, DSP, ST6GALNAC5, EVI2B, ATP1A2, CDH11, ADH1B, ANOS1, CTNND2, SLC1A3

Down-regulated or lower (102):
USP1, MMP7, SRGN, ACSL3, NQO1, CEP57, ARL6IP1, CALML5, MLLT11, UBE2C, RASSF2, ELAVL1, ATMIN, KRT23, SLC43A3, BAG3, TMEM97, HSPH1, TM9SF3, PCNA, KRT14, SLC16A3, CCNA2, BNIP3, TOP2A,
HPGD, TM4SF1, CEP55, MYBPC1, SHB, ELF5, ZMYM2, MIA, JCHAIN, PMM2, TYMS, MBNL1, CD164, CDC20, MKNK2, GLS, TGFBR2, L1CAM, TFAP2B, CRYBG1, LTF, TACC1, TBC1D4, PRPF4, DNAJB1,
CDC25B, MTUS1, SUCO, RAB29, ATP1B1, PKM, CLTC, RRM1, KLK5, TOB1, SYNCRIP, GLRX, PSMD11, STXBP2, SLC38A2, PTPN12, MKNK1, HSPA8, DNAJB6, SLC1A1, IGFBP4, MTMR2, SLC12A2, AKAP1, MAL,
TXNRD1, PLK1, PTGDS, SPINK1, PUF60, LBR, CTSH, SMARCA5, ANXA3, S100A7, TBL1XR1, IDI1, PNP, WASHC4, ADGRG6, SNRPB2, IPO13, TCN1, CCNB2, MB, RAP2A, BST2, YTHDF1, CEACAM5, GABRP,
TNNC1, TSPYL5
